Gene list: Domains Gastrointestinal Kit Targetable GSE113215 2
Species: Homo sapiens
Database: Enrichr library RNAseq Automatic GEO Signatures Human
Study: GSE113215
Set type: genes differentially expressed between conditions of a GEO RNA-seq study

Up-regulated or higher (250):
ABCD1, ABCD3, ABTB3, ACAA1, ACSL1, ALAD, AMACR, ANKRD50, ANXA5, ARL4C, ARL6IP1, ASMTL, ASPH, ATP1B3, BAIAP2, BCAP29, BCL2L11, BCORL1, BMP5, BTG1, C1orf50, C6orf62, CALM1, CARHSP1, CCDC85C,
CCNYL1, CCSER2, CDKN2C, CERS6, CHST11, CIRBP, CKS2, CLIC4, CLIP2, CLPX, CMTM6, CNNM4, CPNE3, CRISPLD2, CTSB, CYRIA, DAG1, DCAF10, DENND10, DGAT1, DGCR2, DGKQ, DHRS2, DIPK2A, DNAJC6,
DPYSL3, DSEL, DUSP14, ECE1, EGLN1, EIF4EBP2, ELOVL4, ENDOD1, EPB41L5, EPHX1, EVI5, EXOSC6, FA2H, FAM107B, FAM117A, FAM43A, FAM53C, FBXL7, FBXO21, FBXO34, FGD6, FNBP1, FOXO1, FOXO6, FYN,
FZD7, GADD45B, GALNT1, GALNT10, GCLC, GCNT1, GDF11, GJA3, GLCCI1, GLCE, GNAI2, GPC3, GTF2B, H1-10, H2BC11, H2BC12, H2BC12L, H2BC21, H2BC4, H2BC5, H2BC6, H2BC8, H3-3B, H3C14, H3C15,
H4C15, H4C9, HCN2, HES6, HLA-E, HP1BP3, HS6ST1, HYCC1, ID2, IDI1, IFFO2, IFT52, ILRUN, IQGAP1, ITPR2, JUND, KCNC3, KDM3A, KLHDC2, KLHL38, KLHL7, LGALS1, LIFR, LILRB5, LMBR1,
LPCAT2, LPCAT3, LRCH4, MAFA, MAFB, MAP1LC3B, MAP3K3, MORC3, MPC1, MTRES1, MXD1, MXRA7, MYLIP, NANOS1, NDRG1, NHERF1, NT5DC1, OAT, OGDH, OSER1, OSR2, PABPC1, PADI2, PAG1, PAPSS1,
PCSK5, PCYOX1, PDE4DIP, PELI1, PGD, PGM2L1, PHF20, PIGH, PIM2, PLCG2, PLK2, PNPLA2, PPM1L, PPP1R2, PTEN, PTMS, PYGB, RALGAPA2, RAP2B, RET, RGS2, RIDA, RIMS3, RIMS4, RNF19A,
RP1-34B20.21, RPLP0, RRAS2, RTN3, SARAF, SCAMP1, SEMA3F, SERTAD1, SHISA7, SIK2, SIRT1, SKI, SLC22A23, SLC27A1, SLC2A13, SLC6A8, SLC8B1, SNAI2, SOD2, SOX13, SPAG9, SPATA2L, SPECC1, SPNS2, SPTBN4,
SPTLC2, SPTSSA, SRD5A1, SRGAP2B, STK17B, STK38L, STX5, STXBP1, SUFU, SYN1, TAF12, TARS3, TAX1BP3, TBC1D20, TBC1D8, TCAF1, TCF21, TGFBR1, THEMIS2, TIPARP, TMBIM6, TMEM263, TMEM50B, TMSB10, TP53INP2,
TPPP, TPRN, TRIM36, TRNP1, TSPAN13, TSPYL1, TST, TTC19, TWSG1, TXNDC12, TYW1B, UBE2A, UBE2G1, UNC119, VPS26A, WASHC4, WDR26, WFS1, WNT9A, ZCCHC14, ZKSCAN1, ZMAT3, ZNF627, ZSWIM6, ZYG11B

Down-regulated or lower (250):
ADAMTSL1, ADORA2B, ALKBH8, AMIGO2, AMPD2, ANKRD40, ANO2, APOBEC2, ARHGAP25, ARHGAP31, ARHGEF10L, ARSI, ATE1, B3GNT5, BATF2, BCL2L1, BEND3, BTN2A1, CAB39L, CAPN15, CARD10, CASP8, CAV2, CCDC9B, CDC7,
CDCA7, CDK18, CEP41, CFAP97, CHIC1, CHMP6, CHST3, CIAO3, CITED1, CPEB1, CRCP, CYB5D1, CYP26B1, CYSLTR1, DACT1, DAXX, DDX46, DHRS3, DIRC3, DIXDC1, DKK4, DNAJC17, DNAJC22, DNMT3A, DOK1,
DPH1, DTX3, DTX3L, DUS4L, DUSP2, DZIP1L, E2F2, E2F5, EIF2D, ENTREP3, EPHA1, ERI2, EXOSC10, EYA1, FAM156A, FAM169A, FASTKD1, FBXL19, FERRY3, FGF2, FKBP9P1, FOXJ2, FRMD4A, FRMPD4, FUBP1,
GAR1, GDF7, GFER, GIMAP2, GINS1, GPR180, GRAP, GREB1, GTF2I, GUF1, HCFC1, HDAC7, HEATR1, HIPK2, HIVEP1, HNF4G, HNRNPDL, HNRNPKP3, HOOK1, HOXB9, HOXD13, HRH1, HSPA1L, HUNK, IBTK,
IKBKB, IL1R1, ITPKB, ITPRIPL2, JMJD6, KANK1, KANK4, KCNJ15, KIAA0040, KIRREL1, KLHL42, LGALSL, LIF, LMO2, LRFN1, LRRK1, LRRTM3, MARK1, MCM2, MCPH1, MCTP2, MDM2, MEX3A, MIEF1, MLX,
MMACHC, MPZL3, MRAS, MSC, MTREX, MUS81, MX1, NAT10, NAV2, NEK3, NFIC, NLE1, NUAK1, NUP153, OTUD4, OTX1, PABIR2, PARP8, PDE7B, PDS5A, PHACTR1, PHLDB2, PKDCC, PLCB2, PLEKHA4,
PNMA3, POGK, PPFIA4, PPFIBP2, PPIL1, PPP4R1, PRKCQ, PRLR, PRMT6, PRXL2C, PSMD5, PSMD7, PTCHD1, PTPN9, PURB, QRSL1, RAB36, RAD51D, RAI1, RASSF2, RASSF5, RCOR2, RERG, RGS14, RGS19,
RIPOR3, RP4-738P11.4, RPTOR, RTKN, RTP4, RTTN, RUNX2, SALL1, SAMD9, SASS6, SCHIP1, SENP1, SERTAD4, SFMBT2, SH3BP1, SH3TC1, SHROOM3, SHROOM4, SLC16A6, SLC19A2, SLC22A5, SLC25A32, SLC38A7, SLC46A1, SLTM,
SP140L, SPAAR, SPRY3, ST18, STAG1, STARD13, STK36, SUV39H1, SYDE1, TACO1, TBXA2R, TCHP, TDRD3, TET1, TIAM2, TMEM119, TMEM138, TMEM168, TMEM204, TMEM268, TNFAIP3, TNFSF10, TNS1, TOMM40L, TOR4A,
TRIB3, TRIM47, TRIP6, TRMT13, TSKU, TTC27, TUBGCP3, UBXN8, UTP25, VPS37C, VWA8, WIPF1, XPO1, ZFP91, ZIC5, ZMYND8, ZNF114, ZNF300, ZNF485, ZNF521, ZNF584, ZNF618, ZNF621, ZNF689, ZNF783
